# LRG1

Organism: Homo sapiens
Source: CM4AI KOLF21J CRISPRi Gene Perturbation Atlas, Harmonizome

Up-regulated genes (305):
FADS6, DNAAF8, CORIN, C1QTNF1, BATF2, BIRC3, NKD2, PCDHA11, HCN2, FOXL1, MRPL23, ICAM5, CLCN1, TUBB4B, DHRS3, ENTPD3, IHH, TMED6, LOC124902694, RASGRF1, CEBPE, TBCCD1, MED18, DIRAS2, TENT5C,
ZNF703, DEFB109B, RIN1, PGLYRP2, CSPG4, NR1D1, ZNF280D, ELF5, CCDC152, NPIPA5, MEOX1, ADAD2, PMFBP1, GPALPP1, CTRC, TEX101, BCL2L10, IRF2BPL, FGD2, AMER1, PITX3, ENTHD1, PSMA5, CIMAP1D, BDKRB2,
GRAPL, FAM177B, ANKRD30BL, EMP1, HPX, NCAPG, SPDYE2B, MEI1, FAM124B, PRR35, SLC17A3, IL9R, SHISA8, ZNF98, AKR1D1, HNRNPA1L2, ZP2, NAT2, MFAP5, BRMS1, HDLBP, PNLIPRP1, CLDN9, RNF167, BARD1,
SLC35F6, CEACAM21, RNF222, UTF1, RMND5A, CD84, SETSIP, ZNF644, GBP4, IGFBP7, C1QL3, C1orf105, HNRNPA2B1, ACOT1, VCX3B, C1orf162, RPL7L1, SPN, GPATCH4, OR1L6, DNAJB13, HLF, KLLN, PTPN1, TSPAN13,
SLC39A4, XKR4, LMX1A, BMP5, FIMP1, OR2A12, PAX3, KCNA2, DNAI1, POU2AF1, DRC7, HTR1B, HLA-DPA1, GZMM, UTS2B, CADM1, PKD1L3, C1QTNF12, TSSK6, UNC80, EZHIP, MYL5, DNAJC14, MRC1, XRCC6,
SLC35B3, OR2A14, CORT, CAPN11, KLHL6, SLC8B1, C14orf119, THSD8, GRK7, TRIM39, RNF225, ARHGEF15, NPY2R, TIMD4, PPIL4, C22orf15, FAH, PPP1R9B, TMPRSS3, PCDHGB2, COL8A2, ADRA1A, FDXACB1, CLDN2, RUNX3,
DPPA3, ZC3H11D, NTSR2, EFEMP2, MAS1, SCNN1D, THSD1, RELA, DGCR6, ST8SIA5, TCN1, MUCL3, DIRAS3, EBF4, PON1, GALNTL5, UBE2QL1, PKHD1L1, PTPMT1, ATF7IP2, SLC25A45, CHST5, C5, PLEKHM3, METTL3,
FHIP1B, SPATA31H1, ANKRD7, KLHL42, ZAN, KLC2, SCRG1, KCNK2, HCST, ANKRD40CL, CRIP1, MYL6, SERPINA11, HHIPL2, PRSS35, ETV7, PPP1R21, LMX1B, AP3S1, PRDM6, NXNL2, ZNF24, INSM1, TMEM109, RIMOC1,
CLNK, ROM1, RUMY3, STAT3, CCDC116, NUTM2D, OR2AT4, LRRC10B, GLYATL3, TBX10, VPREB3, PIP5K1B, TMEM150B, ASB15, CARD18, KCNA1, MUC20, MINAR2, TMIGD2, ENTPD2, C7orf57, HFM1, TLR7, SCART1, RFTN2,
PLET1, ELOA, LIPK, SDSL, GJA4, SCN10A, LILRB3, NUGGC, DNAAF1, OR56A1, GAREM1, CPA2, CD177, CIROZ, SSBP2, DNAH8, PNPLA1, PSCA, CLEC4A, CD164, HJV, KCNA7, GJD2, CFAP92, BAIAP3,
COASY, C1QL4, UNC79, GID4, SMIM41, NR1I2, SLC22A8, MAMDC4, LRG1, ITIH2, NOTCH2NLR, ZEB1, B3GNT8, SPINK1, FGF20, HES4, PDCD1, PI16, CHCHD4, ALPP, DIS3L2, IGFL3, GJD3, MYL4, POU4F1,
SLC15A3, PPP1R3G, FUOM, EPCIP, ODF2L, HMX3, GUCY2D, OR6F1, SMIM17, FGF4, PIGZ, TMEM231, MYDGF, GDPD3, CHCT1, E4F1, RARG, PDF, LRRC24, EPHX4, ATG9B, MAGOHB, COPRS, APOOL, MRAP,
BIK, PTTG2, ZRANB2, C11orf91, LRATD1
